Organism: Homo sapiens
Source: Enrichr library Drug Perturbations from GEO
Set type: genes differentially expressed after treatment with a drug or compound
Resource: http://www.ncbi.nlm.nih.gov/geo/

Up-regulated or higher (314):
AADAC ADGRD1 ADIPOQ ADIRF AEBP1 ANGPTL1 ANKRD20A9P ANXA9 APOD AQP5 ARMCX2 ASAP2 ASPN ASPRV1 ATP6V0A4 AVPI1 AZGP1 BLMH C14orf132 C1QTNF2 C1QTNF3 C3 C3AR1 C5orf46 C7
C9orf152 CA6 CASP14 CAV1 CAVIN1 CAVIN3 CCDC80 CCL13 CCL14 CCL18 CCL27 CD1A CD207 CD248 CD34 CEACAM6 CFD CFH CHRDL1 CHRNA9 CILP CILP2 CLDN10 CLDN8 CLEC10A
CLEC3B CNN1 COL15A1 COL1A1 COL1A2 COL3A1 COL5A1 COL5A2 CORO2B COX7A1 CPE CPZ CREB5 CRHBP CRIP1 CRIP2 CRISP3 CRYAB CTHRC1 CTSV DACT1 DBN1 DCD DDAH2 DLK1
DNER DPYSL2 DPYSL3 EBF1 ECM1 ECM2 ECRG4 EFHD1 ELMOD1 ELN EMP3 ENTREP1 EPCAM ESRRG F5 FABP4 FAM114A1 FAM3B FBLN2 FCGBP FERMT2 FGFBP2 FGL2 FHL1 FLG
FLG2 FMO2 FSTL1 FXYD1 FXYD6 FZD7 G0S2 GABRP GALNT16 GDF10 GLYATL2 GPX8 GRB14 GXYLT2 HBA1 HBB HLA-DQB2 HMCN1 HOXC6 HPGD HRCT1 HS3ST2 HS3ST6 IGFBP5 IGFBP6
IGFL2 IGSF10 IGSF6 IL17D INHBB ISLR ISM1 ITGA5 ITM2A KCNK5 KCNN4 KLK5 KRT18 KRT19 KRT25 KRT27 KRT33A KRT34 KRT71 KRT77 KRTAP1-1 KRTAP1-3 KRTAP1-5 KRTAP11-1 KRTAP17-1
KRTAP19-1 KRTAP2-2 KRTAP2-4 KRTAP3-1 KRTAP3-2 KRTAP3-3 KRTAP4-1 KRTAP4-12 KRTAP4-2 KRTAP4-3 KRTAP4-4 KRTAP4-5 KRTAP4-6 KRTAP4-7 KRTAP4-8 KRTAP4-9 KRTAP8-1 KRTAP9-3 KRTAP9-4 KRTAP9-8 KRTAP9-9 LCE1E LCE2B LGALS1 LGR5
LGR6 LIMS2 LINC02381 LOC100129603 LOC100130476 LOC100287027 LOC100288221 LOC100506271 LOC100506966 LOC100509764 LOC100510495 LOC388942 LORICRIN LPL LRFN5 LRRC17 LY6G6C MAMDC2 MAP1B MARCO MATN4 MELTF MFAP4 MFAP5 MGP
MIA MMP23B MMP7 MMP9 MSMB MSX1 MXRA5 MYADM MYBPC1 MYH11 MYL9 NPY1R NR3C2 OGN OMP OSR2 PAMR1 PAX8-AS1 PCOLCE PCOLCE2 PDGFD PDGFRL PI16 PIP PLAC9
PLCB4 PLCXD3 PLIN1 PLN PNMA8A POU3F4 PPP1R14A PPP1R1B PRG4 PSAPL1 PSORS1C2 RAMP2 RARRES2 RASL10A RCAN2 RERGL RHPN2 ROPN1 ROPN1B RRAD RTN1 S100A1 S100A3 S100A4 SCARA5
SCGB1D2 SCGB2A1 SCGB2A2 SCRG1 SDC2 SELENOM SEMA3C SEMA3G SERHL SERHL2 SERPINA12 SERPINA5 SERPINH1 SFRP1 SGCE SGCG SIGLEC9 SLC12A2 SLC26A2 SLC37A2 SLC46A2 SLIT2 SOD3 SPARC SPARCL1
SPATA31G1 SPINK7 SPON2 SSC5D STAC2 STIMATE STMN2 SULF1 SYBU SYNE3 TAGLN TCF7L1 TCHH TGFB1I1 TGFBR3 TIMP3 TIMP4 TMEM213 TMEM47 TMTC1 TNXB TPPP3 TSPAN8 TUBA1A TXNIP
UGT2B28 UPK1A VASN VAT1 VTCN1 WFDC3 WIF1 ZBTB16 ZCCHC24 ZDHHC11 ZNF415 ZNF423 ZNF521 ZNF667-AS1

Down-regulated or lower (285):
C12orf75, UTP15, THBD, KRT24, S100P, FAT2, SCO2, IL26, CYP7B1, NIP7, IL1B, NOS2, CYP27B1, TMEM68, ATAD5, GALNT6, ARIH2OS, METTL2B, CCNO, LOC652493, MKI67, WDR3, KCNJ15, ALOX15B, KBTBD8,
EPR1, LRP8, PNPT1, MAD2L1, MASTL, DDIAS, STEAP1B, BCL2A1, LRRC55, DNAAF2, WNT16, AFAP1L2, IL12B, LAMP3, PRMT3, PLCD4, STIL, LTB4R, TMEM185A, SPRR2C, SLC26A9, CYP27C1, GPR15LG, IGK, LOC100288693,
IGKC, GOLGA8B, CXCL1, SERPINB7, ANGPTL4, CMPK2, DEPDC7, CCNA2, COL6A5, SERPINB4, CHAC1, LOC100288985, CXCL11, CCL3, IGLV1-36, CXCL13, TIGAR, IL19, TTC13, POU2AF1, SKA1, NLRP2, PLAAT1, ID1, C1orf74,
RRS1, KYNU, RGS1, TPBG, FOXM1, PPBP, BRIX1, CENPE, FMO3, IGHG2, IL1RAP, PRKCQ, GBP5, TC2N, OSBPL3, CYP4F12, JCHAIN, STC1, CXCL9, CCL20, ERO1A, S100A12, NEDD4, HSD17B2, ALKAL2,
FMO1, TMPRSS11D, UGT1A8, SHCBP1, AASS, CEBPD, STEAP4, KICS2, IGLV2-23, LOXL1-AS1, PI15, LOC100133862, CCT6B, LOC285628, CD274, PRKY, CCNB1, SELL, TIPIN, FJX1, LIPG, CCL2, ALDH1A3, TDO2, LOC100287628,
NETO2, LOC221272, LTF, WNT5A, SPTSSA, NCAPG, TNIP3, SOST, HORMAD1, TTK, PDZK1IP1, GSDMC, MZB1, LINC01215, DDX43, BCLAF3, GPR37, SERPINB1, POLE2, SLC28A3, IL20, CCR7, FOS, SRD5A3, FABP7,
BNC1, LOC100506935, PNP, SFXN1, PAK6, XDH, CXCL8, DIRAS3, FCGR1BP, FGFBP1, LINC02899, KCNS3, DSG3, MMP1, DSC2, IL6, FAM110C, RHCG, BUB1B, EGR1, COL6A6, SOD2, BYSL, CASP7, STXBP5,
IGKV1-5, PCP4L1, PIGA, HOXA1, CENPK, CXCR4, PBK, USP44, MLIP, IGKV1OR2-108, ABTB3, CLEC5A, IGHG4, RSAD2, S100A7A, DLEU2, KIF4A, OSMR, PLAT, SHROOM2, TMEM171, LINC00852, TCN1, AKR1B10, GLMN,
SUCO, ERAP2, ERP27, DBF4, KLHL7, XK, NUF2, CYP4Z2P, SACK1A, CYAT1, LOC100289049, NPTX2, IGKV3D-15, USP9Y, SELE, FOSL1, SLC25A33, CEP55, LOC100508342, CXCL10, PRSS27, LOC727916, IGLL3P, EVA1C, GZMB,
ZC3H12A, PTX3, MMP3, PRKXP1, RASGRP1, CD69, PLS1, PDCD2L, TMPRSS4, CDK1, CHCHD4, NAMPT, PLA2G3, MIR205HG, LCN2, PANX1, PKIA, RARRES1, PCAT6, ANLN, POP1, TNFRSF17, BEND3, SLC23A2, PRKCD,
KLK6, TMEM268, P2RY2, KLK13, KIF15, CHAC2, LINC01002, DKK4, PRSS53, KRT16, LRG1, SPAG4, SEH1L, APELA, CTPS1, TSNAX, MARS2, PSTPIP2, CDH3, EPHA2, PTPN20, DEFB4A, CDC25B, IGHA1, CXCL6,
GLT1D1, TSPOAP1-AS1, CXCL3, VLDLR, HAS2, SLC6A14, CHI3L2, TRMT6, DLGAP5, PLK2

Gene list: etanercept DB00005 human GSE47751 sample 2594
Study: GSE47751
